Gene set: BRD-K38854468
Species: Homo sapiens
Database: Harmonizome dataset LINCS L1000 CMAP Chemical Perturbation Consensus Signatures
Set type: small molecule perturbation
Association: gene-small molecule associations by differential expression of gene following small molecule perturbation
Measurement: gene expression by L1000 assay

Increased expression (300):
AGL, ZNF395, PSMD5, HTRA1, PAX7, DUSP22, PRDX2, SNX7, AOAH, ANKRD2, CHN2, UTF1, EGR1, PAN2, XPO4, ANGPT4, PER2, ZMYM2, MYBPC2, ACTN3, ADM2, UFM1, CKAP2, LSP1, FXYD1,
CAMK1G, SLC12A2, CCR3, CACNA1B, DYSF, RFC3, SCN7A, CHRM5, BID, PGF, PPY2P, OR3A1, GRIK3, PCGF3, MCHR1, TACO1, LRP1B, TENM1, MYCN, FNBP1, HS3ST3A1, APOBEC2, ATP5ME, PBRM1, TTLL12,
PITPNM3, CAAP1, GRID2, SPINK2, MYL11, MAPK11, NCR3, CLPX, FUBP3, ADGRE2, CNMD, RUSC2, CYRIA, HIC2, PYGM, EFCC1, PSTPIP1, BMAL2, FXN, TSPAN2, NLGN3, CAB39, PPP1R2C, CTAGE11P, GRM2,
RXRA, MGAT4C, SNAP29, CDH8, RARA, FOXD3, CCN5, CDH10, VENTX, SOX14, IGFALS, ATP11B, MRPL41, MPHOSPH8, PLA2G5, SPARC, SLC28A3, FAF2, EFR3A, XCR1, MYOM2, EFHD2, OR10J1, MCAT, GNLY,
CHRM3, SCO2, MTMR9, BORA, PROSER1, GRPEL1, MAGEA11, CUL3, CCIN, CSRP3, NKX3-2, OTOR, BRCA2, MYOZ3, SPMAP2, NDUFA8, JUNB, NXPH3, GTF3C4, ZNF391, TIMM10, TNNT3, ALG5, MOS, PCDHGC3,
PTPRCAP, PRDM14, L1TD1, VCAM1, POU4F3, SLC2A4, FOXB1, LIN28A, NRL, GZMH, MSH4, PEX26, MAK16, CD300C, RYR3, GNRH2, ACTN2, CHST11, MRPS18A, SLC6A3, APOBEC3A, G3BP1, NEUROD1, LILRA1, BICRAL,
RAD51, TNNC2, ZBTB7C, RAVER2, MATK, PRKCE, VIP, KCNE1, CBLL1, GNMT, TZMP1, EGR2, SOX3, NALF1, GET3, PTPRD, BRME1, ST8SIA2, JMJD4, FNDC8, FANCC, HAX1, THOC5, BRD1, C10orf95,
CCDC88C, PAM16, MPG, NDUFB6, TRMT2A, TUT7, PCDHB11, CUX2, NEB, NAALAD2, GZMM, DPPA4, IDH3B, MAST1, DAZL, SCRT1, NR1H2, BOK, CERK, UPK2, DRD4, KLRG1, APOL5, SPAG11B, PMM2,
CDCA3, MAGEC3, SUPT3H, FGL2, BMP15, IFNW1, EMC9, SLC6A15, CHD1, TRIM17, TRPC5, EXO1, OR1A2, HOXA4, SMPDL3A, GPR87, CALCR, RPRD2, P2RX6, PRPH2, ARIH2, OPRD1, ARSL, MRPS18B, HAPLN2,
COL5A2, MAPK4, PPIB, OR11A1, LLPH, TSPAN4, KLHL4, FRS3, PRKAR1B, POU3F3, CHAT, CCNE1, PCDHA9, OMD, GPR135, B3GALT1, THPO, NDST4, KCTD3, SOX21, JPH3, REG3A, ANGPT1, MVB12B, PTPRN,
CXCR2, RDH5, HOXD12, ACP6, PARPBP, PMFBP1, DENND1A, URM1, HEPH, GFRA2, HIC1, FNDC4, GALNT1, CRYBA1, VARS1, PRSS50, CCND2, CDH18, NR5A1, CTAG2, ZIC3, CRYBG3, NDUFA9, TRDN, RRM2,
ARSA, CHKB, KLHL11, SOCS7, SAMHD1, KCNMB2, MMP2, SLC36A1, AMPD1, MTREX, ABCC9, SLC1A6, CRHR2, PDS5B, ABCD2, SARDH, ZNF780B, LRRC3, LILRB2, TMEM151B, ATP2A1, MRPL2, ADGRB3, TMEM11, PPP2R2A

Decreased expression (247):
KCNA4, FAT1, IKBKB, FUT2, ARNT2, TESMIN, SNX13, FGG, HTATIP2, TYR, F13A1, ABCA3, FTL, MAGI2, HOXB2, TBX6, RBM17, GPD2, TMEM9B, MCOLN3, GPR143, LYRM1, L3MBTL1, PLA1A, HLA-DMA,
LUZP2, PGRMC1, SQSTM1, GCNT3, SEMA4F, FRMD4A, PPME1, FGF9, MBD5, TM7SF2, LRIG1, MAGED1, RNLS, ZNF195, KCTD7, DAB2, TERF2, GLRB, C4BPA, ATP6V0E2, TLR2, TTC23, ENTREP3, LMF1, FAM171A1,
MOXD1, PYGL, GGA2, MDK, SGK2, SLC39A8, CCL2, LRRC36, SPP1, SLC67A1, ANKRD26, APAF1, DENND2B, EPOR, AKT1, GAD1, MCF2L, HLA-DQB2, SAE1, DZANK1, RRAGB, ZNF133, SAV1, HCLS1, ASPH,
CD151, SLC6A16, NSF, CYFIP1, OMG, EIF3F, HLA-DPA1, TPP1, PATJ, LEF1, FARP1, ADCYAP1R1, HP, RUBCN, CD207, IRAK4, ANKZF1, MET, ZNF862, TTC39A, PPFIBP2, LCMT1, CPT1A, MTHFSD, BICDL1,
SAMD14, HSD17B12, NSD3, KIF5C, ALOX5AP, C1orf115, NAV2, RNMT, ORAI3, RND3, DNMT1, DRAM1, SIPA1L1, GUCY1A2, SLC35A2, USP47, ZNF112, MFAP3L, PMP2, BRINP2, SYT17, FN3KRP, ELMO3, GK3, SORBS2,
UNC13A, TOP2B, PPP1R9A, MPL, NASP, ZNF23, RET, BBOF1, MSX1, SIAH2, PRSS12, MAN2B1, GP5, METTL9, WDR48, PIR, HOXB3, SLC22A5, ULBP1, SLC24A1, RAPSN, SCAMP3, PSMD13, PTGIR, FCGBP,
CRYM, CTNS, NSFL1C, TPD52L1, EXD2, INF2, SHANK2, STX4, TCL6, HOXB5, CCL13, TRAF3IP2, HIBCH, RRH, SSRP1, PCGF2, COL4A4, CASK, PRKAA2, LAPTM4B, GHRH, LAMA1, ABCC4, DNAH7, MAP1LC3C,
PRKG2, TMC6, SLC45A2, RRM1, ZBED5, PGR, CAND2, USP20, DDX24, C1QB, METTL18, RELN, VAMP8, ANOS1, FGA, CXCL8, NEDD4L, ZNF14, ARFIP2, STX3, CREB3L2, RGS9, LIG1, CSNK2A1, TALDO1,
DNM3, HS3ST1, FANCA, OCA2, CD209, LINC00472, C3, FAM114A1, ALX1, CIITA, MLH1, CWC25, ARHGAP24, ALOX5, CH25H, PSG7, WDR33, CCS, MKRN3, NUPR1, MLANA, CIB2, SLPI, AP2A2, HNRNPUL1,
PTPRF, MLPH, OR52A1, PELO, RAB8A, AHCYL1, CACNA1D, EGF, RSAD1, RFX3, DMBT1, CD226, UBQLN2, MUC1, SIM1, XPO6, ZNF767P, ELF3, HLA-DRB6, ZNF212, VPS13D, ZC2HC1C
